Organism: Homo sapiens
Source: Enrichr library LINCS L1000 Chem Pert
Set type: genes differentially expressed after treatment with a drug or compound
Resource: https://clue.io/

Up-regulated or higher (84):
ABCB6 ADAM23 ADGRB1 ADGRB3 ADH5 AHNAK AK2 AKT3 AMT AMZ2 ANKRD12 AOAH ARAP2 ARHGAP15 ARL3 ARMH3 ASGR2 ASMT ATP5PD ATP6V0C B3GALT4 B4GALT3 BAHD1 BLNK BLOC1S1
BRD4 BTBD7 C5 CALM1 CASKIN2 CASP10 CASP6 CCL19 CCR3 CD81 CDK10 CDV3 CENPM CENPS CEP83 CHD3 CLDN18 CLN3 CRNN CRYGC DDX52 DENND3 DENR DHRS12 DIAPH1
DKFZP547G183 DNAH3 ELK4 EP300 EPHB1 EVA1B FAM163A FANCI FGFR3 FLT1 FUBP1 GABRA4 GAPDH GNAI3 GPC4 GPD2 GRID2 GYS1 H4C4 HDLBP HEMK1 HESX1 HLA-DRA HNRNPH2 HNRNPH3
HSD17B12 ICMT KDELR2 MAN2B1 NALF2 PPIG RAB27A SNCA TCEA2

Down-regulated or lower (117):
- NPRL3 (NPR3 like, GATOR1 complex subunit)
- NRXN2 (neurexin 2)
- HUS1 (HUS1 checkpoint clamp component)
- PMS2P5 (PMS1 homolog 2, mismatch repair system component pseudogene 5)
- ITPR1 (inositol 1,4,5-trisphosphate receptor type 1)
- TAPBPL (TAP binding protein like)
- NPM1 (nucleophosmin 1)
- KLHL9 (kelch like family member 9)
- KLHL26 (kelch like family member 26)
- GAPDH (glyceraldehyde-3-phosphate dehydrogenase)
- NR2E3 (nuclear receptor subfamily 2 group E member 3)
- CORO1A (coronin 1A)
- BMAL1 (basic helix-loop-helix ARNT like 1)
- PRNP (prion protein (Kanno blood group))
- IMPDH1 (inosine monophosphate dehydrogenase 1)
- L1CAM (L1 cell adhesion molecule)
- IDH3B (isocitrate dehydrogenase (NAD(+)) 3 non-catalytic subunit beta)
- CD40 (CD40 molecule)
- RREB1 (ras responsive element binding protein 1)
- FAM234B (family with sequence similarity 234 member B)
- ID3 (inhibitor of DNA binding 3)
- KDM4A (lysine demethylase 4A)
- ATF1 (activating transcription factor 1)
- ZFAND5 (zinc finger AN1-type containing 5)
- XK (X-linked Kx blood group antigen, Kell and VPS13A binding protein)
- CSNK1A1 (casein kinase 1 alpha 1)
- PFKL (phosphofructokinase, liver type)
- SYNRG (synergin gamma)
- PTPN22 (protein tyrosine phosphatase non-receptor type 22)
- RAB11FIP2 (RAB11 family interacting protein 2)
- NOX4 (NADPH oxidase 4)
- TM4SF1 (transmembrane 4 L six family member 1)
- ATXN10 (ataxin 10)
- PSMD10 (proteasome 26S subunit, non-ATPase 10)
- CRK (CRK proto-oncogene, adaptor protein)
- LOX (lysyl oxidase)
- WFDC8 (WAP four-disulfide core domain 8)
- ANO10 (anoctamin 10)
- MLNR (motilin receptor)
- COX7C (cytochrome c oxidase subunit 7C)
- BNIP3 (BCL2 interacting protein 3)
- RBMS1 (RNA binding motif single stranded interacting protein 1)
- NUDT21 (nudix hydrolase 21)
- IBTK (inhibitor of Bruton tyrosine kinase)
- RGS5 (regulator of G protein signaling 5)
- ITGB5 (integrin subunit beta 5)
- LOC100507009
- LETM1 (leucine zipper and EF-hand containing transmembrane protein 1)
- NPEPL1 (aminopeptidase like 1)
- NRP1 (neuropilin 1)
- RPL18 (ribosomal protein L18)
- PRAME (PRAME nuclear receptor transcriptional regulator)
- NOX5 (NADPH oxidase 5)
- PATJ (PATJ crumbs cell polarity complex component)
- CAD (carbamoyl-phosphate synthetase 2, aspartate transcarbamylase, and dihydroorotase)
- PGRMC1 (progesterone receptor membrane component 1)
- TCF3 (transcription factor 3)
- LMX1B (LIM homeobox transcription factor 1 beta)
- OTOF (otoferlin)
- NEMP1 (nuclear envelope integral membrane protein 1)
- CTTN (cortactin)
- HAVCR1 (hepatitis A virus cellular receptor 1)
- SHTN1 (shootin 1)
- ATOSB (atos homolog B)
- WNT7A (Wnt family member 7A)
- DLEC1 (DLEC1 cilia and flagella associated protein)
- SEC61A2 (SEC61 translocon subunit alpha 2)
- PVALB (parvalbumin)
- NSUN6 (NOP2/Sun RNA methyltransferase 6)
- NPR2 (natriuretic peptide receptor 2)
- RPA1 (replication protein A1)
- PPIA (peptidylprolyl isomerase A)
- PYGO1 (pygopus family PHD finger 1)
- EDA2R (ectodysplasin A2 receptor)
- PID1 (phosphotyrosine interaction domain containing 1)
- PKLR (pyruvate kinase L/R)
- ARL2BP (ARF like GTPase 2 binding protein)
- API5 (apoptosis inhibitor 5)
- TOX4 (TOX high mobility group box family member 4)
- PPP1R14B (protein phosphatase 1 regulatory inhibitor subunit 14B)
- PSG1 (pregnancy specific beta-1-glycoprotein 1)
- DTNA (dystrobrevin alpha)
- ADK (adenosine kinase)
- LILRB3 (leukocyte immunoglobulin like receptor B3)
- CLTB (clathrin light chain B)
- PTPRC (protein tyrosine phosphatase receptor type C)
- USP7 (ubiquitin specific peptidase 7)
- NPHS1 (NPHS1 adhesion molecule, nephrin)
- IER3IP1 (immediate early response 3 interacting protein 1)
- SNTB2 (syntrophin beta 2)
- MLN (motilin)
- ATP8B2 (ATPase phospholipid transporting 8B2)
- ADCY9 (adenylate cyclase 9)
- CXCR5 (C-X-C motif chemokine receptor 5)
- ST8SIA3 (ST8 alpha-N-acetyl-neuraminide alpha-2,8-sialyltransferase 3)
- ITGA2B (integrin subunit alpha 2b)
- WSB2 (WD repeat and SOCS box containing 2)
- GPC1 (glypican 1)
- NRF1 (nuclear respiratory factor 1)
- TMEM161A (transmembrane protein 161A)
- RRAGA (Ras related GTP binding A)
- DTX2 (deltex E3 ubiquitin ligase 2)
- LHCGR (luteinizing hormone/choriogonadotropin receptor)
- KCNJ5 (potassium inwardly rectifying channel subfamily J member 5)
- USP1 (ubiquitin specific peptidase 1)
- B9D2 (B9 domain containing 2)
- RAB3GAP2 (RAB3 GTPase activating non-catalytic protein subunit 2)
- ID4 (inhibitor of DNA binding 4)
- HSPG2 (heparan sulfate proteoglycan 2)
- PNLIPRP2 (pancreatic lipase related protein 2 (gene/pseudogene))
- HUNK (hormonally up-regulated Neu-associated kinase)
- PVR (PVR cell adhesion molecule)
- CALU (calumenin)
- CDC42 (cell division cycle 42)
- PPFIBP2 (PPFIB scaffold protein 2)
- HNRNPH3 (heterogeneous nuclear ribonucleoprotein H3)
- IL1R1 (interleukin 1 receptor type 1)

Gene set: CPC013 A549 6H-BRD-K03122949-10.0
